Gene list: BRD-K94409042
Species: Homo sapiens
Database: Harmonizome dataset LINCS L1000 CMAP Chemical Perturbation Consensus Signatures
Set type: small molecule perturbation
Association: gene-small molecule associations by differential expression of gene following small molecule perturbation
Measurement: gene expression by L1000 assay

Increased expression (274):
YME1L1, CNOT4, SPI1, GDI2, ESM1, SLC1A4, XAB2, PTPN18, QRSL1, BORCS6, FPGS, WAC, LRRC61, MYT1L, ACTR3B, LILRP2, SWAP70, SLC7A7, ABI1, KANSL1L, SYT17, PRSS21, DNASE2, COPE, GSTK1,
HDGFL3, MAGEA8, SEPHS1, DBT, HK3, MTPAP, TBC1D22B, GMIP, KPNA4, TGFB1, TOM1, OSBPL10, XRCC3, STAG3, GTPBP4, ZBTB7C, DDAH1, SORBS2, SHTN1, PACS1, XIAP, AZU1, DCX, BST2, PIK3R1,
MRM1, BMI1, NOL4, PRKAA2, DDX25, TCEAL2, KIN, ANKRD26, LTF, GRB14, ACTR2, DPY19L2P2, HTR2A, DCAF15, FGR, S100A12, FZD5, KIAA0319, MAP3K1, TRABD, ZHX2, CHST15, NLRP2, CD82, VPREB3,
ADCY2, SLC25A13, DDX41, PLEKHA2, WFDC8, EFEMP1, TMEM47, CDH12, VAMP8, CD37, GNL1, TXLNG, WASL, LIMD2, PRTN3, IBSP, LILRA3, MPO, ZNF580, ITFG1, CAMP, NPTN, UPF2, RAB11B, ADGRA3,
FCN1, APAF1, TMEM209, ARHGEF18, NRXN1, LNPEP, SPR, HTATIP2, SPTBN2, ADAM22, QDPR, FTL, LUC7L2, MEF2A, TRA2B, SLC11A1, SURF1, TAF15, CDC40, CHM, CCDC144A, LILRA2, ENPEP, LPCAT3, UFC1,
DNAJC1, RBL2, NDUFA5, RBM23, GRINA, IQCC, PRPF18, TSPYL5, N4BP3, ZNF257, MID1IP1, TNPO3, CDC123, SSBP1, GSR, TBC1D1, BCORL1, HP1BP3, BTBD8, NEBL, TPTE, MSRB2, XRCC6, ANGPT2, BCL7A,
GET1, EPB41L1, CCK, FABP6, RAG2, ABCB8, GRK3, AAK1, SPAG8, PXDC1, VRK3, SLC15A2, CACNB1, PEX26, CTNNA2, NUP205, IRAK4, NHLRC2, JCAD, PRG2, NAA80, TMEM214, SH3GL2, ARL4A, TLR5,
MAML3, ATXN10, ARHGAP12, RNASE2, SERPINB9, ECSIT, PARD3, PLPPR3, IFT56, PGAM1, MYBL1, DGKB, NCF1C, LGSN, ZC2HC1C, CALR, KCNB1, MYO6, C5AR1, SGMS1, SCAMP2, ACP2, AP1M2, KCNJ4, ZNF544,
MIR124-1HG, FMNL1, ADGRE1, VASP, PPP1R26, DYNC1I1, ZC3H3, RPS15, HIRA, LOC202181, FZR1, ITGA2B, GRK2, GAPVD1, GRK6, TRPC4, VPS13B, FBXL5, KLF11, HNRNPM, ULBP2, TMOD3, SORT1, SP4, GLP1R,
DEFA4, CLIP2, MRPL33, NRXN2, PCGF1, IGSF9B, PTPA, INO80B, PGLYRP1, GRIA3, CKAP4, FRMPD4, CCT8L2, MIS18BP1, ARHGAP26, SULT1E1, PAGE4, PNMT, KLHDC10, MAP1S, SNAPC1, INSIG2, APBB1IP, GRAMD1B, MAFK,
ECHDC3, TARS2, NUP62CL, VIPR2, PTPN6, SKI, GABRG2, DOC2A, SREK1IP1, RETN, TCF7L2, THRA, VRTN, MIA2, ANP32E, TPM4, TBC1D9, CDH13, CACNG3, BORCS8, ZNF248, PRICKLE3, RHOB, HIF3A

Decreased expression (254):
MMP2, JAM3, MPZ, CCNL2, SNX29, BNC2, PCOLCE, DDR2, HOPX, CDH1, TYRP1, HOXC11, HERC3, ZSWIM1, SHOX2, HTR3A, GPR183, GABRE, SPRY1, TNFRSF25, FSCN1, FCGR2B, SNORA21, ANGPTL2, ING4,
NOD1, RGS1, GLT8D2, DPP4, P2RY6, ZBTB44, SEC14L5, ABCD4, CADM3-AS1, EFS, LMTK1, KRT9, PARP11, F2RL2, SMPD1, S100B, FBN1, MMP1, WT1-AS, DSC1, ZNF835, ANK2, NLRP1, PRRX1, CTSK,
SH3PXD2A, CRTC1, GBX1, HAUS5, BACE1, UGT2B15, CIDEA, COL6A1, NKTR, FUT8, EMILIN1, COQ6, PAX1, PDE1A, EBLN2, KAT2A, PCCA, SLCO1A2, CEACAM3, CCL11, C1orf21, TNS2, SEMA4D, TNFRSF13B, HAPLN2,
ENGASE, MFAP4, SCNM1, IL22RA1, APBB3, AVP, ADAM20, CEL, RGL1, BTG2-DT, LIMA1, PCBP4, PART1, MED31, LY9, CCL2, CD209, SH3TC2, HOXC5, CUL5, ZIC1, UQCRQ, OR10H3, CEP41, H2AC14,
FA2H, SNX1, PTPN22, RING1, GPATCH4, ZFHX4, IFFO1, STAB1, ADAM28, SPRY2, WDR45B, PDZRN3, GPR171, FRMD4B, MEOX2, EFEMP2, AVIL, PLEKHA4, NIPAL3, CAPN11, XYLT1, CLDN15, WDR59, KLK7, MRC2,
MMP3, CYTL1, FGF18, FBXW10B, TREM2, FGFR1, RGS17, PRPH2, IVL, STK17A, FMO1, TRAT1, CALML3, KLHL3, LORICRIN, LMNA, CTNNA3, PDE3B, CLEC10A, RAB40B, GFRA3, ITGAX, AMT, MRPL41, TPH1,
GPR3, LAD1, PLA2G2A, FGF1, PHC1, SOD3, ADAM11, TYRO3, RHOH, IL37, H2AC13, MCTP2, FNBP4, BEAN1, ROBO3, MFAP5, LRCH1, CITED1, SPINK1, MROH7, RBMX2, MC1R, FAM30A, POU6F1, CD33,
RALGPS2, RPL10, FN3KRP, ATP10B, KPLCE, ARMC9, HLA-DOB, MTR, KRT1, PGS1, SKIC3, POGLUT1, RRH, HSPB6, SPINK5, MED13, ANKRD40, RHBDF1, CD1A, CACNA1H, POPDC2, FSCN3, BNIP1, BATF3, TMEM120B,
ARHGAP22, C11orf21, CNTN2, RPL3L, KLK8, DOCK1, TCERG1, COPZ2, SV2A, GMPS, ACVR2B-AS1, SRPX, CSAD, PRIM1, LPAR1, GPR143, IDH2, PNLIPRP1, RXRG, GYPC, ITM2C, CARMIL1, TWIST1, RBM19, CHD1L,
ANO10, RNF125, FYCO1, COL15A1, DPAGT1, DYRK4, KLHDC8A, SLC66A3, NPEPPS, TTC22, FGFBP1, CCL25, SCN4A, SSUH2, DVL3, USP18, COLEC12, EOLA2, PHAF1, SERPINB7, PRRG3, TET3, DNAH17, CLEC2B, KRT75,
POM121L2, RNASE1, COPS8, HSD17B8
